Gene set: Naproxen-10 mg/kg in Corn Oil-Rat-Liver-3d
Species: Rattus norvegicus
Database: Enrichr library DrugMatrix
Set type: genes differentially expressed in rat or human cells and tissues after a compound
Resource: https://ntp.niehs.nih.gov/drugmatrix/

Up-regulated or higher (342):
Hp, Nr1h3, C13h1orf115, Suclg1, C17h6orf62-ps1, Rpsa, Ppa1, Eif4a1, Dcxr, Atp5f1a, Tsku, Hspa8, Etfb, Trir, Atp6v1c1, Prkd3, Adora1, Herpud1, Itih4, Akr1d1, Erp29, Sec22b, Fcna, Gc, Emc3,
Hsd17b10, Prdx1, Hadh, Hprt1, Gk, Hmgb1, Pbld1, Nr2f6, Fasn, Fabp1, Ywhag, Ywhah, Chordc1, Rps19, Atp5f1c, Copb2, Tor1a, Gcgr, Tuba1b, Vdac2, Timm8a1, Lamp1, Lcat, Ndufb5, Rps15,
Cyb5a, Ugdh, Dhrs1, Tmem205, Mgat4b, Shmt2, Pmvk, Pdia3, Pmpca, Pold4, Ephx1, Cyp2c11, Cldn3, Slc37a4, Ifngr1, Pyroxd2, Map2k5, Pc, Slc22a7, Txndc15, Lamtor2, Hsd3b7, Eef1b2, Ldha, Ttn,
Tbca, Hmg20b, Vrk3, Mbl1, Psma5, Hoga1, Aldh3a2, Gdi2, Sod2, Cyp2c6, Cycs, Gstm1, Tram1, Gars1, C4bpa, Naxd, Mat1a, Timm10, Acaa1b, HSD3B, LOC679725, Cyp3a18, Bckdhb, Psmb4, Tacr1,
Rdh10, Rpl35a, Pdia4, Nrep, Bri3, Pccb, Trap1, Atp6v0b, Plpp2, Gadd45gip1, Camk1, Mrps33, Timm13, Pebp1, Pfdn1, Got2, Slc25a20, Mlycd, Ndufs2, Baat, Stat2, Adi1, Mrpl17, Uqcrh, Canx,
Mgst1, Cbs, Chmp5, Cox7a2l, Prph, Mrpl28, Cpq, Gch1, Mrps16, Acadl, Fgb, Ndufaf8, Khk, Pxmp2, Asgr2, Sec23b, Selenof, Msrb1, Srsf11, Rnf7, Grpel1, Acp3, Notch2, Cmbl, Rida,
Timm21, Manf, Spp2, Tpt1, Sult1a1, Crym, Mcee, Eif4ebp1, Ccs, Sdhb, Cyp2c22, Sod1, C4bpb, Etf1, Rdh16, Ndufa5, Glyatl2, Cstb, Scp2, Ugp2, Lrp11, Amigo3, Rps8, Gsr, Stbd1,
Pemt, Ninj1, Abcb11, Dohh, Akr7a3, Serpina10, Slc25a33, Acox1, Ccdc126, Asgr1, Fkbp11, Rexo4, Auh, Serp1, Sdc2, Psmc1, Trappc6a, Ran, Itih3, Slc38a3, Serpina3n, Vps29, Ndufb8, Mrpl41, Bola1,
Mrpl32, Mat2b, Psma6, Pfkfb1, Slc22a1, Orm1, Cela1, Tmem97, Eif2s1, Fahd2a, Pgrmc1, Bcas2, Psmb3, Decr1, Gclm, Rcl1, Mrps25, Bsg, Sdf2l1, Tmem150a, Rpl6, Cyp7a1, Rpl39, Rps10, Acaa2,
Ddx1, Rps11, Xpo1, Babam2, Gamt, Nme2, Hypk, Mogs, Lamtor4, Slc27a2, Cib1, Serpina3m, Rpl10, Atp5mc1, Mpc1, Atp5pb, Tst, Higd2a, Mgat2, Asic3, Slc25a10, Mrpl15, Tmub1, Hsd17b2, Ubl4a,
Tmed2, Sult1e1, Nae1, Hikeshi, Uqcc2, Acadvl, Rbp1, Rpl23, Gnmt, Akr1a1, A2m, Cox18, Cd302, Rps6, Nme3, Psme2, Tmem256, Ugt2b15, Echdc2, Tmt1a, Alad, Apoa1, Selenow, Ldhal1, Adhfe1,
Sar1b, Gstt3, Mif, Ciao2a, Cox7b, Rbis, Ndufv2, Slc2a2, Nedd8, Mtx2, Micos10, Use1, Hspe1, Psmb7, Creld2, Srsf5, Nupr1, Mrps11, Cxcl9, Proc, Txn1, Bkgd, Tspan31, Azgp1, Psmc4,
Mgmt, Smim14, Uox, Atp5f1d, Haao, G0s2, Tmem14c, Cpn1, Psmd13, Cyp4f6, Vtn, Gys2, Rpl32, Timm23, Prdx4, Farsb, Rps20, Mrpl9, Cyp3a23-3a1, Acadm, Cfi, Nipsnap1, Rab11a, Usp14, Rab29,
Pacsin3, Acads, Hspb8, Yipf1, Mpst, Amacr, Ddx27, Gsta2, Yrdc, Slc66a2, Dnaja2, Isca2, Churc1, Nsun2, Adh1c, Ces1e, Cpt1a

Down-regulated or lower (258):
Clp1, Slc25a25, Adipor2, Mmp2, Fmo5, Tpcn1, Pts, Tmed9, Apoa2, Bach1, Ghdc, Slc39a8, Fetub, Helz2, Ubl3, Wbp1l, Ccl6, Ei24, Tmed7, Psmg1, Egfr, Avpr1a, LOC120101643, Eef2, Cxcl12,
Ntmt1, Plpp3, Sert1, Cpne3, Ccnt2, Cdip1, Cyp51, Pgam1, Slc25a45, Osgin1, Mtdh, Tcp1, Ppp3ca, Thnsl2, Insig2, Klf9, Rarres2, RGD1565889, Rps3a, Nr0b2, Ehhadh, Atp2b1, Apoa5, Serping1, Zfp36,
Nr1h4, Sft2d2, Gda, Slc40a1, Ibsp, Tln2, Klf6, Akr1c14, RGD1561181, Enpep, Copz1, Clpx, Rpl29, Alb, Irf2bpl, Rbm48, Stac3, Fbp1, Nsdhl, Tent2, Popdc2, Dpys, Rnf103, Rdh7, Lrp6,
Sypl1, Thada, Selenop, Ccdc80, Papss2, Gnpnat1, Apcs, Immt, Pdk4, Serpina3c, Gbe1, Glod5, Pabir1, Mag, Pck1, Qki, Rnf19a, Sumo3, LOC685548, Nlgn2, Icam2, Phb2, Ahcy, Srd5a1, Anp32a,
Abcc2, Atf3, Stt3b, Kcna2, Plaat3, Tdrd7, Ddx24, Id2, Apoc1, Sult2a1, Ybx1, Pon1, Pon2, Vegfa, Ppp1r3c, Ndufb10, Cisd2, Cyp2e1, Trib1, Gadd45a, Pdlim5, Smad5, G6pc1, Plk2, Rnase4,
Magt1, Hnrnpm, Ddhd1, Psma4, Gck, Hal, Serpini2, Hspa5, Nsmaf, Srrm2, Sparc, Ddx6, Otc, Pgap2, Cyp1a2, Ang, Unc5a, RGD1565157, Acsl1, Scn4a, Mgat3, Nedd4, Comt, Hmga2, Nfib,
Ca3, Oxr1, Fth1, Cp, Rps17, Cxxc5, Acsl4, Atp5mc2, Retsat, Fads1, Capn15, Palm2akap2, Tob2, Hao2, Pgrmc2, Kmo, Pttg1ip, Prodh2, Pigr, Cavin3, Mrps5, Acly, Alcam, Ube2b, Lamp2,
Fos, Fyttd1, Secisbp2l, Nf1, Sat2, Eci3, Crb3, Akap4, Eif3a, Cdc42, Selenoi, Chst10, Cnot8, Galnt2, Hsd17b6, Glul, Vps51, Zfhx4, Banf1, SULT1C1, Jpt2, Slc25a30, Zfp36l1, Crat, Msl2,
Znrf1, C9, Rcbtb2, Sptbn1, Unc93b1, Nt5e, Cdc50a, Creg1, Jun, Tubb4b, C1qc, Mst1, As3mt, Dgat2, Ebp, Cpd, Med1, Adora3, CES5, Lman1, Gldc, Mtarc2, Faap24, Dapk1, Btg2,
Pgap6, Atp5mc3, Pcsk7, Enpp3, Ier2, Pecr, Sgta, Ppp4r3a, Crot, Inhbe, Ndufb11, Nptxr, Cpb2, Coq7, Dnajc3, Abi1, Slc22a18, F5, Pnrc1, Gdf15, Sc5d, Nudt4, Psmd2, Srrm1, Prlr,
Smpd1, Aif1, Hrg, Zfp513, Arhgef7, Eif3h, Cideb, Zbtb7a
